# GSE174740 2 V 1 SUNITINIB HUMAN

Organism: Homo sapiens
Source: Enrichr library RummaGEO DrugPerturbations 2025
Set type: genes differentially expressed after treatment with a drug or compound
Resource: https://rummageo.com/

Up-regulated or higher (5):
ALPG, FRMPD2, MYL11, NEO1, NQO1

Down-regulated or lower (5):
- TMEM154 (transmembrane protein 154)
- MICOS10-NBL1 (MICOS10-NBL1 readthrough)
- PLPP6 (phospholipid phosphatase 6)
- LYPD1 (LY6/PLAUR domain containing 1)
- GARS1 (glycyl-tRNA synthetase 1)

Study: GSE174740
